Screen: Cell-essential genes in TOV-112D
Species: Homo sapiens
Database: BioGRID ORCS
Description: The 33 cell line GeCKOv2 dataset from PMID:27260156 was re-analysed using the CERES method in PMID:29083409 and this CERES dataset was loaded into ORCS. To identify gene hits at an FDR < 0.05, ORCS estimated FDRs for the CERES GeCKOv2 dataset using customized gold-standard positive and negative sets of genes. The custom positive set included genes essential in at least 90% of cell lines in both the CERES Avana dataset (PMID:29083409) and the 10 cell lines included in Bertomeu et al. (PMID:29038160). The custom negative set included genes essential in zero cell lines from one of the two datasets and in <=10% of the other dataset. Genes scoring among the top 1,500 in >10% and at least two cell lines in either of the following three studies were further filtered from the negative set: PMID:27260156, PMID:27760321, PMID:28162770.
Cells: TOV-112D (Ovarian Cancer Cell Line)
Setup: Timecourse, 21 Days
Phenotype: cell proliferation
Library: GECKO v2 (CRISPRn, knockout, Cas9)
Format: Pool, negative selection
Genes scored: 17627
Analysis: CERES
Hit criterion: Score.2 (FDR) < 0.05
Study: Aguirre AJ (2016), PMID 27260156

Hits (1724):
BUD31 ISY1 CTDP1 CCNA2 NOP16 KPNB1 ATP6V0C AFM EIF6 LONP1 AFG2A PTPMT1 ZFP82 EIF3D RPS19 POLR3A BRF1 SMU1 MYC RPS11 RPL32 POLR2D RFC5 CTAGE8 SPATA31A7
HNRNPU MAD2L1 GOLGA8N RPLP0 CCT4 TCP1 SNRPD1 GEMIN5 PCNA SFPQ PRPF19 UBE2I GAPDH CLEC18C PSMB4 RPL18 POLR2C NUTF2 TNFRSF13C RAD9A RPL9 LSM7 GTF3C1 GBGT1 XAB2
RPL13A ALDOA TUBGCP4 PRPF38B RPL24 FBL CIAO2B RACK1 RPL34 UBL5 SPC24 PES1 RAN ECD CCT8 MARS2 CARS2 SF1 RBM39 WDR74 LIN37 POLR2E MED30 DHX15 PSMB5
NOP58 RPL3 PSMA6 RPL38 HINFP ASH2L MED8 SART3 IMP4 WDR82 MRPL53 DTYMK MRPL18 SNRPC DHDDS MRPS21 DBR1 DDX41 SF3B1 AK6 NUP93 DARS1 PPP4C ST20-MTHFS CDC23
SNRNP25 POLR3H NFS1 DUT POLR3K POLR1H TOMM22 ATP5PB CRCP NELFB PMPCA CHEK1 PSMB3 EIF3I ATP6V1B2 ORC6 RNPS1 RPF2 GFER INTS8 POLR1E ABT1 MSTO1 TBC1D3F RMP64
UPF1 DHX8 CDC20 TP53RK CPSF2 SS18L2 SF3B4 TRAPPC1 NLE1 RPL12 TRMT5 TAF8 CHMP2A VPS25 PSMD8 RPS20 EIF2B2 BIRC5 VPS28 SNRPF AGAP6 NDUFB10 NUP85 GNB1L CDC45
DNM2 PSMB1 IPO13 CCT2 AGAP5 NPAT POLE2 GMPPB NFYC LARS2 NAA30 SF3B5 RPS18 GINS3 NRF1 PLK1 POLR2L NAE1 FARSA METTL1 HEATR1 NOP2 TAF1B PABPN1 RPP38
RPL11 TICRR WDR3 RPL37A ANAPC4 ANAPC2 GPX4 MAX PAK1IP1 AASDHPPT LSM2 ERH PSMB7 NPLOC4 ISG20L2 RCC1 HSPA8 SEC61A1 UFD1 TPX2 RSL24D1 MFAP1 COX6C PSMA5 NOM1
PGAM1 IARS1 ENO1 RBX1 SNRNP27 RPS15A CENPM RPS24 PSMC4 LSM11 DDX20 VCP CDC16 RPL8 RPA1 PSMD1 CTU1 RPS28 RPL30 TRMT112 HARS1 RBM14 WDR70 RIOK1 COPE
RPA3 SRSF7 KIF23 ARFRP1 SNRPA1 RNMT GTF3C4 MDC1 ALG2 GTPBP4 SRSF10 DDX21 SMC4 TUT1 NDUFS5 WDR59 RPS13 CABIN1 PHB2 IARS2 NOB1 NOL6 PDCD2 PCBP2 AURKA
COQ2 NDOR1 MRPL39 HAUS4 DROSHA EIF2B5 SOD2 PABPC1 NUP153 EXOSC8 TRAPPC8 XRCC6 WDR43 RPL36 E4F1 EXOSC2 PKMYT1 TSEN54 CUL2 ELP6 HNRNPC EXOSC10 RBBP4 DDX49 CKAP5
GLE1 GRPEL1 RPL7 DMAP1 HYPK PSMA7 ECT2 RMP24 RPLP2 RBBP6 RPL37 COA7 BCAS2 WDR83 PSTK PRPF38A PFDN6 PCID2 RPP21 SUDS3 SKP1 CTCF RPS5 WDR33 RAE1
LSM8 PPAN RUVBL2 ORC1 RPP14 SUPV3L1 HMGCS1 PRELID3B DHX33 CEP97 POLR1C USPL1 NCAPG2 POLD2 KNL1 ELOA3BP RSL1D1 IL1B NMD3 NDUFS8 RAD51 RPL6 HAUS1 GOSR2 SNRPG
BRAT1 TBL3 NSMCE3 UQCRC1 PSMC3 MRPS24 NIP7 UBE2M YARS1 PCDHGA4 EIF3J ZNF84 RPS3 TRIR RANBP1 MRPS30 NARS2 FNTB PHF12 RPL23 PFDN2 U2AF2 MED11 PDCD11 EIF3B
PHAX CHMP7 TMA16 CIAO1 ATP5F1B COPA RANGAP1 POLD1 SCO2 PTPN23 ATP5F1A DBF4 SRSF1 MIOS PHB1 SMC2 GFM1 MRPS23 HUS1 CAPZB GPN2 CDC27 SMC6 PSMD12 EP400
ATL2 MRPL10 PPP1CB SNAP23 PPP1R10 HAUS3 TNPO3 ZBTB17 CENPW WDR12 MRPL36 COPB2 GINS1 RPS21 DHX9 GNL3 RPL15 PRPF8 PDRG1 UROD RPL26 HSPA5 EIF2S1 NOP10 ANAPC5
HYOU1 FXN PSMG4 NCBP1 SUPT6H RBM25 CPSF3 NOP14 DDX10 DCAF13 SSU72 NIPBL RRAGA BARD1 NUP35 RRM2 DAD1 PSMB2 POLR3E SNU13 WDR55 CHMP6 UTP18 MTOR NDUFAF3
PPP1R12A SNRNP35 MRPL57 DDX59 ARIH1 NUS1 SRP9 RABGGTB CSTF1 SOHLH2 SRSF3 RPL13 UBA52 SRRT RARS2 NCAPG TSR3 ARL2 SEH1L MRPL28 PSMD4 MRPL40 EFL1 HSPE1-MOB4 MCM6
RUVBL1 RFC4 ACTL6A SPDL1 COQ4 RPS23 MTG1 ELOB DCTN5 MRPL9 NSUN4 POLR2K SMARCA5 GET3 EXOC8 CDC7 RRP36 HNRNPL ELP2 GNL2 ACTR2 NUCLEOLIN THAP1 NDUFA13 POLR1F
EIF3A ZMAT5 GRWD1 MAK16 MYBL2 TIMM23 SFSWAP DDX56 WDR18 DAP3 UTP20 CHORDC1 METTL14 NPIPA5 MRPL17 RPL31 ELL TIMM29 ARMC7 SBNO1 TUBA1B YY1 TSEN2 VMA12 MED26
OSGEP PSMD7 PEDS1 NOL8 U2AF1 DNAJA3 MRPS16 TEFM RAD21 WARS2 PRMT1 RFC3 DHFR ISCA2 DHPS DDX46 ATP5MF-PTCD1 SNAPC2 RPS10 RPL7A NAA20 LARS1 BUB3 SRRM2 COPS4
COPS3 CEP85 INTS2 TOMM20 RPAP2 GTF2B MRPS11 HJURP CTNNBL1 MCM5 MRPS18C CDIPT CSTF3 DDX27 RPS27 TBP PWP2 RPL27A ATP6V1H RPF1 SRSF6 MCM3AP RPS29 HSCB GUK1
PFN1 DNLZ MRPL44 SYMPK LRR1 URB1 MED21 YKT6 ACTR6 CDCA8 NUDT21 KIRREL2 WEE1 MCM4 CPSF4 CHD8 CHAF1B NDC1 UBA3 PRPF40A TUBG1 RIF1 RPUSD4 NXF1 MAD2L2
EPX WDR4 NUF2 GARS1 PELO EEF1B2 ICE1 SRSF11 POLD3 SSRP1 ACTR3 ATP6V0D1 KIF11 UTP3 H4C15 ARPC4 PRIM1 PPWD1 AHCY PTMA RTF1 CMPK1 GINS4 MED17 TTF1
COG4 INCENP BDP1 GPN3 QARS1 YBX1 SNUPN ERCC3 NDUFAF7 UQCRQ XRCC2 EIF4E SNIP1 EIF1 MCM2 MRPS28 RPL18A MRPL12 SOD1 PSMA3 KANSL2 MTG2 PLEKHG2 NELFCD NSF
RNGTT TSR1 TRAPPC3 HAUS8 VPS33A SNRNP40 MED19 PMPCB CMTR1 NIFK NAA25 STIP1 PSMD14 TUBB VARS1 DONSON CDK9 DIMT1 NVL UBE2N RPL4 SCD NOP56 GTF3C3 RPS16
ZNF574 YARS2 WDR1 TONSL POP7 GTF2A2 AIRIM CENPE EIF2B1 PPIL1 UTP25 SGF29 PRPF4 H3-3B PSMC2 MCM7 NAA50 PCF11 EIF2B4 EXOC7 TIMMDC1 RPA2 SYS1 WDHD1 KARS1
POLR1B SNRPD3 MRPL21 GADD45GIP1 LSM4 SNW1 SMC3 PGS1 DDB1 PIGW TMED2 RRM1 HMGA1 BANF1 OSBP NUP160 EED DIS3 MRPL23 RRP9 CCNH EMC1 NCAPD3 GPATCH4 MRPL22
TUBGCP3 POLR2I LIG4 SRP19 ROMO1 RPL29 SRPRA NDUFS2 COASY WDR46 THOC3 GRSF1 COPS6 CFAP298 TXNL4A PSMD3 EXOSC5 RPN2 SRSF2 MRPS18A VPS72 TFAM POLR3B MRPL34 TMA7
RTCB TRAPPC11 SPOUT1 COPB1 MED9 METTL17 HEATR3 WDR77 HID1 FGFR1 CEBPZ NMT1 PRPF6 SPC25 BRD4 NCBP2 ACSL3 RPS14 TINF2 MRPS12 RRP15 DLD DOLK CENPL TBCA
SACM1L WASF2 STT3A DPAGT1 KAT8 TEX10 SLC39A7 NELFA DDX6 FARSB SRP54 MPV17L2 SHQ1 EXOSC7 NUP54 BUB1B COMMD3 POP5 THAP7 SDHC NAA38 NDUFA2 SRCAP PFDN5 DHX36
PRPF3 TPI1 RBM17 RPL35 INTS13 COX5A ELP5 MARCHF5 RPS26 SKA1 GTF2H3 RPN1 LIAS ATP5PO GPS1 VARS2 MTIF2 RPAIN NDUFV1 MRPS6 EEF2 H2AZ1 STRIP1 TMCO6 AURKB
DHX38 NDUFAF5 AP2S1 CENATAC MRPL47 REX1BD NAPA FUS NDUFB4 CDS2 ATP6V0B MIS12 SEMA6B CDK1 MED4 FPGS ARPC2 NSMCE1 DDX24 PRPF39 UTP4 SARS1 CDK2 SUPT16H EIF3H
TAF5 AHCYL1 UBA2 ELMO2 MRPL54 VPS4A CPSF6 TAF12 FARS2 MRPS31 RPS8 XPO5 PSMC5 LAMTOR3 POTEG SDE2 ADPRS SARS2 ATP2A2 SCAP GAR1 SASS6 NEDD8 NUBPL VPS13D
HNRNPH1 INTS15 PPP2R1A TRIAP1 MED20 NOC4L DHX16 REV3L EWSR1 RPL27 NR1H3 CDK12 XRN1 SEM1 HSPE1 FOXD4L4 FEN1 RPL35A MRPL41 LTV1 SP2 PCDHA1 BORA EIF4A1 TICAM2
GTF2H2C PTPN11 ACO2 TSG101 IMP3 OGA GPR61 CCT5 RBM18 MTRNR2L3 POLR2J USP39 TOP2A CDIN1 EIF5B RBM8A HS6ST1 MDN1 PNKP DDX42 NSMCE2 KTI12 NUP155 WDR75 NUP62
TANGO6 DDX55 CWC22 THAP12 H2AC20 MOCS3 MRPL42 SLC7A6OS SEC61G MEPCE KDSR TAF13 THAP11 MRPS25 TBCC PAM16 TIMM10 NCAPH AAMP ECSIT TSEN34 CWF19L2 USB1 CFAP20 MASTL
POLR2H TOE1 DNAJB12 CHERP TEDC1 SPNS1 COX15 SENP6 AFG2B NUTM2A CDC123 NGDN BRF2 TOP1MT CENPH SNRPD2 WRAP53 SF3A2 LETM1 VMP1 METTL16 DARS2 SMNDC1 PUF60 NDUFAF1
UBA5 ZCCHC9 EIF4G2 AGO1 RPS9 PSMA4 HOXA11 POLRMT EIF4A3 MALSU1 EIF5 COX4I1 TRAIP DPH6 TADA3 PIK3R2 SCYL1 COG3 PNO1 PA2G4 SNRNP70 NUMA1 GEMIN2 TTI2 WASHC2C
FOXRED1 YJU2B UTP15 GET4 N4BP2 ETF1 EXOSC6 DESI1 ACTG1 THOC5 EIF2S2 SPCS3 DIDO1 CDT1 RPL19 DDX39B VHL ZSWIM8 USP7 ZPR1 RBBP5 EBNA1BP2 RPS25 ATP6V1G1 PSMD2
STX18 MFN2 COA3 PPRC1 TRIM74 SH2B1 CLCNKA TAF5L ZNF665 PTPA HSPA14 CDC5L ARCN1 NDUFB5 OR4F16 BRI3 RTEL1 ERAL1 NUDT16L1 NDUFB9 RPL14 POTEF HNRNPK CDAN1 TMEM258
PTTG1 PARS2 PLA2G1B SREK1 RBM14-RBM4 TRIM6-TRIM34 GEMIN6 MTRNR2L1 STX4 ESS2 MTFMT SMC5 RPS7 TELO2 SNRPB EXOSC1 PISD SLC25A19 MRPL45 GGTLC2 CHMP3 ARID5B C11orf58 ELAVL1 PHIP
PSMD6 UQCRFS1 MLX TIPIN XRCC5 IL1R2 PPP1R15B NR2C2AP DSN1 PPP1R8 H4C11 NOL11 NUP133 FTL TRMT6 DNAJB13 EIF1AD GTF2E2 COX17 POLR2B PIK3C3 TEKT2 FTSJ3 HSPA9 MRPL4
SLC25A26 ATP13A1 CCT3 ITGAV CACTIN NDUFA5 TRIM37 CARS1 EXOSC3 TWNK ELP1 SRFBP1 PRPF31 LRRC2 SNRNP200 PCBP1 IPO7 RABGGTA ELOF1 SLC25A28 RPL23A IDH3A INTS9 NDUFB8 EXOSC4
VMA22 UPK1A ATP5ME SAP18 TUBB4B UBR4 EIF3G LRPPRC KPNA2 DCPS DNAAF10 CTDSP1 PMM2 POLR2F VRK1 H2AX PTRH2 CEP152 ARPC3 MED7 CCDC59 CALM3 ATR SF3A3 PCNX3
ELP3 RAB35 EIF2B3 ACTL10 PPIL2 PPP2CA SETD1A RRP1 ZNF70 TMEM165 MTERF4 KANSL3 RRS1 HDAC3 CDC73 ZNF705G NAA15 CDK11A H2AC12 ZNG1E MRPS2 MED27 SRRM1 SIN3A MRPS34
VDAC2 CIAO3 PRORP ANAPC10 CCSER1 ARHGAP11A GNAT1 PSMA1 CHMP4B PROCA1 MRPL30 ZNF830 MIS18A EIF3L POLR2J3 MED29 PYURF NFYB LINC03124 MTRR NDUFAB1 LTO1 ABCF1 C4A TMEM202
TACC3 UNC50 CSNK2B PRDX2 DYNC1H1 TLCD1 ATP6V1A CDC37 TAF7 METTL3 SEC61B PSPC1 RAB43 SNAPC4 SAP30BP JMJD6 RRP7A STPG3 EFNA3 TOMM40 FRS2 EIF4G1 MZT1 CYP4B1 WDR24
COG2 ANKRD42 PTCD3 CALHM2 GRB2 VPS29 GJB2 STT3B POLE FOXM1 MZF1 EMC6 GINS2 YEATS4 PSMA2 NOP9 ZNF143 TARDBP EEFSEC ALG14 KANSL1 PREB NOL12 ARGLU1 MTO1
P2RX7 MARCHF3 KRTAP9-2 ADAT3 SMN2 SNRPA PET100 PCYT1A UBE2K RTKN2 KDM8 SF3B6 DCTN3 CS TRAPPC4 TUBE1 MED15 ERCC2 FDXR RBFA LIPT1 PSMG1 NUDT17 NDUFB6 MDM2
RBM42 PPP1R35 SEC62 BRCA1 DDX5 YJU2 SON TARS2 CUL1 ASF1B FASTKD5 NDC80 FKBPL EIF3F MRPS7 SARNP DNAJC8 DGCR8 MYO1E LAMTOR5 UNC119 ATAD3A WDR7 CYCS FBN3
POLR2A TAF3 RNASE9 GGPS1 TSLIG2 EIF3M FDX2 RPS15 ABCE1 PPIH MTREX TSFM CRKL RPL7L1 THG1L TCERG1 QRSL1 KRR1 CEP192 IMPDH2 MRPL27 TRMT13 RAD50 FLCN PPP4R2
DYNC1I2 SSBP1 DTL AARS1 SPOP SLC25A3 ANKLE2 USP14 HECTD3 NUBP2 LURAP1 EEF1E1 CCDC12 INTS3 CYFIP1 DDX52 SPG21 BCS1L SNF8 KIN MRPL38 SDHAF2 STIL RNF4 COA5
LENG1 RPL5 LIN54 UNG TMX2 VPS51 TOR2A METTL5 C1QTNF4 MRPL16 CCRL2 SDAD1 ABTB3 FDX1 SIRT4 ATF4 BID GTF3C6 EIF3K MRPL49 TAMM41 DPH3 RNF144B CWC25 CFAP410
PKM SAP130 CIP2A EEF1G TPT1 PDZK1 TOMM70 SPRR2B PDCD2L IST1 NDUFS7 NRDE2 RTF2 DIRAS3 SART1 U2SURP ATXN7L3 OR5A1 CHCHD10 COPS2 EDAR ALG1 STN1 ZBTB35 DYNLRB1
DNTTIP2 TUBGCP5 MYBBP1A YPEL5 VEZT RFC1 GRAP KAT5 MED10 GTPBP8 UBE3D HPS6 OR11H4 HTRA2 MCM3 USP37 URGCP ITGA5 GABPA KCNA10 RPS19BP1 MRPS14 TEDC2 DYNLL1 HOXD13
REXO1 CYP4X1 H2AC13 HSP90B1 OLA1 UCN2 FBXL19 HASPIN TRA2B SP3 BCL7B B3GAT3 DOCK7 GAL3ST4 TTC14 MTRNR2L2 EGFL8 CCND1 TRIO STXBP3 RPS12 PDCL3 OXCT2 RAB36 BMS1
STARD4 PLGLB1 CRLS1 MRPL48 RHBDD3 HECTD1 CHD7 NUP43 MGAT2 DNAJC17 ERBB4 PRDX1 CCDC47 RTRAF NARS1 ARSA LCN12 COQ5 TBCD AP2M1 RBM22 CSE1L SLX4 ARMC5 PIK3IP1
ZNF628 RFX5 INTS5 JMJD8 SNAPC5 PCDHA8 MRM2 DDI2 NOL9 PRAMEF14 STRAP MOV10 PSMC6 GAK TRAPPC10 RPP40 LGALS9B SIN3B DDX28 PCDHB3 DLX3 PNPT1 RNF19A RHEB VCL
NDUFA6 COX10 EXOSC9 RCC1L NHP2 OR4S1 TAF6L COPS8 MAP3K11 DHX35 VPS35 BET1 RASD1 FNBP4 CHTF8 TUBGCP6 LRRC55 PLPP1 LRP5 ZNF217 CA14 BTAF1 POLE3 TTF2 E2F3
RACGAP1 FCF1 DCAF16 DNASE2 CSNK1A1 RNF25 OGDH CCDC169 ALG11 HEMK2 ZMYND10 NCBP3 SLC16A1 GTF3C5 ALPK1 EAPP MRPL3 AP3B1 SEZ6L COX7A2 NAPG GALR3 SLC3A2 GFM2 REC8
PWP1 MTFP1 MAT2A LSM3 SCNM1 LTB4R TIMM13 MMP24 POLR3C CASTOR1 SKA3 C17orf58 TAF10 NASP SUPT7L TCOF1 BYSL RFWD3 ADAMTSL4 ATP5PD CNOT1 UNC45A SIPA1 PUSL1 ATP1B3
WBP11 GEMIN4 ZNF26 NPY4R PCM1 SPRTN ZNF839 RUMY1 GPR176 NEDD1 NUFIP1 TMEM179B GTPBP3 EIF5A SLFNL1 PRC1 AHCTF1 CEP57 COG1 GTF2H4 BLTP2 RPUSD3 ZW10 MRPL43 NPC1
MED1 ATP5F1E ZFR MRPS18B CPAP RSAD1 PTPRM NEMF USP17L5 ACTB RPS3A FANCL ATP13A2 A4GNT H3C13 GSTP1 TIPE2 CENPN ARF1 UBE2Q1 IGFBPL1 RSRC2 SH3BP2 ARHGDIA CBY1
USP5 CCNDBP1 HSD11B1L DDR1 CERS1 LSM10 TXN ZNHIT6 TTK NDUFA8 CHCHD1 TRRAP FBP2 PITRM1 HCK NDUFA3 CNOT3 YPEL1 CBX4 MIPEP RAD51B IK MED31 ERCC1 SPATS1
RAB25 BCAS3 ZDHHC8 GJB3 FERMT2 GTF3A SCARF2 PAPOLA CHST10 ERCC4 SP1 NETO2 RAC1 FOXRED2 DENR APEX1 TARS1 ALG6 MIEN1 COQ6 SLC16A11 FUT8 MED6 TMEM177 SGCA
COG8 ESPL1 DOT1L H2AC4 STX5 GLT8D1 DDX17 PLA2G5 EME1 ZNF396 RAB2B EGR4 DPP3 SETD2 CFAP144 SRRD BCL2L1 ANKRD52 HNRNPM SUPT4H1 SAFB2 MRPS22 DDOST LUC7L3 VPS54
SYBU GOLGA2 SGO1 RPTOR SF3B3 HOXA9 MAPK1 RPLP1 ACTRT3 SEBOX CYP4F2 MED22 COG5 KRT19 PNPO PRUNE1 RIOK2 NBPF11 TAF1C RSPH1 MRPL46 NSUN5 RMI1 TMIGD2 IDI1
WNT2B PTP4A1 GGT1 ERBB3 SNX22 KAT6A SMARCD2 PPIE NSA2 PPIL4 MAPK8 CCAR1 CALR3 POLR2G FHL3 LITAF MRPL32 TEN1 TIMM17A GIPR FAM229A INKA2 CCNC SRARP
